# Bortezomib_A-172

Organism: Homo sapiens
Source: Harmonizome dataset Tahoe Therapeutics Tahoe 100M Perturbation Atlas
Set type: drug perturbation
Association: gene-drug perturbation associations by differential expression of gene following drug perturbation
Measurement: gene expression by RNA-seq

Bortezomib perturbation in A-172 cell line (Tahoe Therapeutics)

Increased expression (100):
- HSP90AA1 (heat shock protein 90 alpha family class A member 1)
- SPARC (secreted protein acidic and cysteine rich)
- DNAJB1 (DnaJ heat shock protein family (Hsp40) member B1)
- GBE1 (1,4-alpha-glucan branching enzyme 1)
- HSPA1B (heat shock protein family A (Hsp70) member 1B)
- HSPD1 (heat shock protein family D (Hsp60) member 1)
- ABL2 (ABL proto-oncogene 2, non-receptor tyrosine kinase)
- BAG3 (BAG cochaperone 3)
- POTEF (POTE ankyrin domain family member F)
- ZFP36L1 (ZFP36 like 1 zinc finger CCCH-type)
- CALR (calreticulin)
- NDRG1 (N-myc downstream regulated 1)
- HDAC9 (histone deacetylase 9)
- PALM2AKAP2 (PALM2 and AKAP2 fusion)
- P4HB (prolyl 4-hydroxylase subunit beta)
- ZSWIM6 (zinc finger SWIM-type containing 6)
- RAB7A (RAB7A, member RAS oncogene family)
- HSPA9 (heat shock protein family A (Hsp70) member 9)
- HSP90B1 (heat shock protein 90 beta family member 1)
- EEF2 (eukaryotic translation elongation factor 2)
- MSI2 (musashi RNA binding protein 2)
- IGFN1 (immunoglobulin like and fibronectin type III domain containing 1)
- TIMP2 (TIMP metallopeptidase inhibitor 2)
- PSMD14 (proteasome 26S subunit, non-ATPase 14)
- COPA (coat protein complex I subunit alpha)
- JUN (Jun proto-oncogene, AP-1 transcription factor subunit)
- DLGAP3 (DLG associated protein 3)
- HIVEP2 (HIVEP zinc finger 2)
- MSN (moesin)
- EGFR (epidermal growth factor receptor)
- HNRNPA2B1 (heterogeneous nuclear ribonucleoprotein A2/B1)
- SQSTM1 (sequestosome 1)
- UBC (ubiquitin C)
- TPM3 (tropomyosin 3)
- HERC4 (HECT and RLD domain containing E3 ubiquitin protein ligase 4)
- ABHD3 (abhydrolase domain containing 3, phospholipase)
- KCNMA1 (potassium calcium-activated channel subfamily M alpha 1)
- UBR3 (ubiquitin protein ligase E3 component n-recognin 3)
- CDH13 (cadherin 13)
- FLNA (filamin A)
- ERBIN (erbb2 interacting protein)
- SEPTIN9 (septin 9)
- CSNK1A1 (casein kinase 1 alpha 1)
- ANKRD11 (ankyrin repeat domain 11)
- NCOR2 (nuclear receptor corepressor 2)
- VMP1 (vacuole membrane protein 1)
- RAB11FIP3 (RAB11 family interacting protein 3)
- MCL1 (MCL1 apoptosis regulator, BCL2 family member)
- ZNF207 (zinc finger protein 207)
- IGF2BP2 (insulin like growth factor 2 mRNA binding protein 2)
- KIF21A (kinesin family member 21A)
- ARIH1 (ariadne RBR E3 ubiquitin protein ligase 1)
- PSMD11 (proteasome 26S subunit, non-ATPase 11)
- TUSC3 (tumor suppressor candidate 3)
- PEA15 (proliferation and apoptosis adaptor protein 15)
- ETS1 (ETS proto-oncogene 1, transcription factor)
- MNT (MAX network transcriptional repressor)
- YWHAG (tyrosine 3-monooxygenase/tryptophan 5-monooxygenase activation protein gamma)
- PTGES3 (prostaglandin E synthase 3)
- SUPT6H (SPT6 homolog, histone chaperone and transcription elongation factor)
- MYH9 (myosin heavy chain 9)
- PCBP2 (poly(rC) binding protein 2)
- RAI1 (retinoic acid induced 1)
- RASAL2 (RAS protein activator like 2)
- RACK1 (receptor for activated C kinase 1)
- PSMD1 (proteasome 26S subunit, non-ATPase 1)
- AKAP9 (A-kinase anchoring protein 9)
- PABPC1 (poly(A) binding protein cytoplasmic 1)
- TBCA (tubulin folding cofactor A)
- EPS15L1 (epidermal growth factor receptor pathway substrate 15 like 1)
- GARS1 (glycyl-tRNA synthetase 1)
- PPARD (peroxisome proliferator activated receptor delta)
- PPP1R15A (protein phosphatase 1 regulatory subunit 15A)
- FAM219A (family with sequence similarity 219 member A)
- ENO2 (enolase 2)
- NFASC (neurofascin)
- FOSL1 (FOS like 1, AP-1 transcription factor subunit)
- CACYBP (calcyclin binding protein)
- VEGFA (vascular endothelial growth factor A)
- ITGA3 (integrin subunit alpha 3)
- UBXN4 (UBX domain protein 4)
- L1CAM (L1 cell adhesion molecule)
- IARS1 (isoleucyl-tRNA synthetase 1)
- FOSL2 (FOS like 2, AP-1 transcription factor subunit)
- PFN1 (profilin 1)
- RBPJ (recombination signal binding protein for immunoglobulin kappa J region)
- GPBP1 (GC-rich promoter binding protein 1)
- LOC102724023 (glutamine amidotransferase class 1 domain containing 3B)
- SMG1 (SMG1 nonsense mediated mRNA decay associated PI3K related kinase)
- TGFB1 (transforming growth factor beta 1)
- LARP4 (La ribonucleoprotein 4)
- HIBCH (3-hydroxyisobutyryl-CoA hydrolase)
- ASH1L (ASH1 like histone lysine methyltransferase)
- PSME4 (proteasome activator subunit 4)
- RHOBTB3 (Rho related BTB domain containing 3)
- VCP (valosin containing protein)
- MBNL2 (muscleblind like splicing regulator 2)
- CLIP2 (CAP-Gly domain containing linker protein 2)
- CRIM1 (cysteine rich transmembrane BMP regulator 1)
- WDR43 (WD repeat domain 43)

Decreased expression (100):
DCBLD2, SERPINE1, FBN1, COL3A1, AHNAK, COL1A2, FTL, LOX, THBS2, LOXL2, AKAP12, VIM, CD44, COL5A2, TMSB4X, TMSB10, STAT1, GPC6, PLAT, ANXA2, SCD, IFIT3, HSPA5, ERRFI1, PARP14,
HSPB1, SLC38A1, ZBTB20, STC1, PSD3, MX2, PRELID2, AUTS2, HSP90AB1, HLA-B, NAV1, SLC5A3, HSPA6, SEMA5A, UBB, CTSB, RSAD2, KRT16, KLF7, ID1, SERPINE2, SOD2, RIGI, FLNB, SERPINH1,
MEIS2, ELL2, DPYSL3, SP3, NHS, IFI16, OGA, ABCA1, NAP1L1, SAMD9, SMYD3, IFIH1, COL8A1, PRSS23, P4HA2, HLA-C, HLA-E, APP, TFPI, RNF213, SBF2, ZC3HAV1, KDM3A, WARS1, ITGA2,
CALM1, FNDC3B, ITGB1, ARF1, DKK3, ARL4C, TPT1, ATP13A3, ADAMTS6, TDRD7, ARHGEF10, NAV2, CAVIN1, ZNF217, CCND1, MYOF, COL4A2, DLG1, RAI14, CACNA2D3, RRBP1, PGK1, PXDN, GNAS, FRMD4A
